Organism: Homo sapiens
Source: Enrichr library LINCS L1000 Chem Pert
Set type: genes differentially expressed after treatment with a drug or compound
Resource: https://clue.io/

Up-regulated or higher (126):
- DCK (deoxycytidine kinase)
- ATP2C1 (ATPase secretory pathway Ca2+ transporting 1)
- EP400 (E1A binding protein p400)
- DPY19L4 (dpy-19 like 4)
- PRL (prolactin)
- ZC3H7B (zinc finger CCCH-type containing 7B)
- STIMATE (STIM activating enhancer)
- GNAQ (G protein subunit alpha q)
- ARID4B (AT-rich interaction domain 4B)
- AKR1B1 (aldo-keto reductase family 1 member B)
- CARMIL1 (capping protein regulator and myosin 1 linker 1)
- NCAPD2 (non-SMC condensin I complex subunit D2)
- CETN1 (centrin 1)
- JUN (Jun proto-oncogene, AP-1 transcription factor subunit)
- PSMB8 (proteasome 20S subunit beta 8)
- CD84 (CD84 molecule)
- FBL (fibrillarin rRNA 2'-O-methyltransferase)
- PPARG (peroxisome proliferator activated receptor gamma)
- ERAL1 (Era like 12S mitochondrial rRNA chaperone 1)
- OR7C1 (olfactory receptor family 7 subfamily C member 1)
- PPP1R17 (protein phosphatase 1 regulatory subunit 17)
- MPC2 (mitochondrial pyruvate carrier 2)
- ADH5 (alcohol dehydrogenase 5 (class III), chi polypeptide)
- FBXO24 (F-box protein 24)
- NQO2 (N-ribosyldihydronicotinamide:quinone dehydrogenase 2)
- GAPDH (glyceraldehyde-3-phosphate dehydrogenase)
- ESR1 (estrogen receptor 1)
- CERS4 (ceramide synthase 4)
- EDDM3B (epididymal protein 3B)
- HUNK (hormonally up-regulated Neu-associated kinase)
- CRKL (CRK like proto-oncogene, adaptor protein)
- C1orf56 (chromosome 1 open reading frame 56)
- EZH2 (enhancer of zeste 2 polycomb repressive complex 2 subunit)
- CCND1 (cyclin D1)
- SIRT3 (sirtuin 3)
- CDC25B (cell division cycle 25B)
- CCR9 (C-C motif chemokine receptor 9)
- VIPAS39 (VPS33B interacting protein, apical-basolateral polarity regulator, spe-39 homolog)
- ARHGAP19 (Rho GTPase activating protein 19)
- CDC42EP1 (CDC42 effector protein 1)
- DDX4 (DEAD-box helicase 4)
- MYO10 (myosin X)
- CASP6 (caspase 6)
- COL1A1 (collagen type I alpha 1 chain)
- CDC14B (cell division cycle 14B)
- HLA-DRA (major histocompatibility complex, class II, DR alpha)
- TWF2 (twinfilin actin binding protein 2)
- ATG10 (autophagy related 10)
- CCKAR (cholecystokinin A receptor)
- DNAJC9 (DnaJ heat shock protein family (Hsp40) member C9)
- ALDH1B1 (aldehyde dehydrogenase 1 family member B1)
- RPL39L (ribosomal protein L39 like)
- ATXN7L1 (ataxin 7 like 1)
- GTF2H3 (general transcription factor IIH subunit 3)
- KIR2DS5 (killer cell immunoglobulin like receptor, two Ig domains and short cytoplasmic tail 5)
- CREB1 (cAMP responsive element binding protein 1)
- NAXD (NAD(P)HX dehydratase)
- RHOV (ras homolog family member V)
- MCM3 (minichromosome maintenance complex component 3)
- C19orf53 (chromosome 19 open reading frame 53)
- FBXO11 (F-box protein 11)
- PAX4 (paired box 4)
- OGFRL1 (opioid growth factor receptor like 1)
- GRN (granulin precursor)
- ENPP1 (ectonucleotide pyrophosphatase/phosphodiesterase 1)
- CEP85 (centrosomal protein 85)
- ELOVL2 (ELOVL fatty acid elongase 2)
- CIZ1 (CDKN1A interacting zinc finger protein 1)
- RPP38 (ribonuclease P/MRP subunit p38)
- ADAMTS8 (ADAM metallopeptidase with thrombospondin type 1 motif 8)
- PLCE1 (phospholipase C epsilon 1)
- CCHCR1 (coiled-coil alpha-helical rod protein 1)
- ALOX5AP (arachidonate 5-lipoxygenase activating protein)
- CORIN (corin, serine peptidase)
- CEP164 (centrosomal protein 164)
- DCAF11 (DDB1 and CUL4 associated factor 11)
- LSM14A (LSM14A mRNA processing body assembly factor)
- HTR5A (5-hydroxytryptamine receptor 5A)
- CBLL1 (Cbl proto-oncogene like 1)
- GYPA (glycophorin A (MNS blood group))
- SLC2A6 (solute carrier family 2 member 6)
- PPM1G (protein phosphatase, Mg2+/Mn2+ dependent 1G)
- NKAPD1 (NKAP domain containing 1)
- FAIM (Fas apoptotic inhibitory molecule)
- TRAPPC3 (trafficking protein particle complex subunit 3)
- CUL9 (cullin 9)
- BIRC2 (baculoviral IAP repeat containing 2)
- TMEM230 (transmembrane protein 230)
- CROCC (ciliary rootlet coiled-coil, rootletin)
- CD300A (CD300a molecule)
- DIPK2B (divergent protein kinase domain 2B)
- CCNB2 (cyclin B2)
- AICDA (activation induced cytidine deaminase)
- APC2 (APC regulator of Wnt signaling pathway 2)
- BEX4 (brain expressed X-linked 4)
- PRDM16 (PR/SET domain 16)
- CDK2 (cyclin dependent kinase 2)
- SDHB (succinate dehydrogenase complex iron sulfur subunit B)
- COLGALT2 (collagen beta(1-O)galactosyltransferase 2)
- CBFA2T2 (CBFA2/RUNX1 partner transcriptional co-repressor 2)
- BBIP1 (BBSome interacting protein 1)
- GHR (growth hormone receptor)
- JPT2 (Jupiter microtubule associated homolog 2)
- FAM149B1 (family with sequence similarity 149 member B1)
- HNRNPAB (heterogeneous nuclear ribonucleoprotein A/B)
- ZNF589 (zinc finger protein 589)
- ACVR1 (activin A receptor type 1)
- NOTCH1 (notch receptor 1)
- ATP6V0E1 (ATPase H+ transporting V0 subunit e1)
- ASMTL (acetylserotonin O-methyltransferase like)
- FLJ42627 (uncharacterized LOC645644)
- ART3 (ADP-ribosyltransferase 3 (inactive))
- ACSBG1 (acyl-CoA synthetase bubblegum family member 1)
- GAPVD1 (GTPase activating protein and VPS9 domains 1)
- ADRA1A (adrenoceptor alpha 1A)
- ITGA4 (integrin subunit alpha 4)
- PAQR5 (progestin and adipoQ receptor family member 5)
- ABCA5 (ATP binding cassette subfamily A member 5)
- DBI (diazepam binding inhibitor, acyl-CoA binding protein)
- PTK2B (protein tyrosine kinase 2 beta)
- IFT81 (intraflagellar transport 81)
- ASB4 (ankyrin repeat and SOCS box containing 4)
- CPD (carboxypeptidase D)
- SPP1 (secreted phosphoprotein 1)
- GOLGA2 (golgin A2)
- SKIC2 (SKI2 subunit of superkiller complex)

Down-regulated or lower (56):
- ACADL (acyl-CoA dehydrogenase long chain)
- ACO2 (aconitase 2)
- ACOT7 (acyl-CoA thioesterase 7)
- ADGRB3 (adhesion G protein-coupled receptor B3)
- AGBL3 (AGBL carboxypeptidase 3)
- AGGF1 (angiogenic factor with G-patch and FHA domains 1)
- AKAP10 (A-kinase anchoring protein 10)
- ALDOA (aldolase, fructose-bisphosphate A)
- APLNR (apelin receptor)
- BAIAP3 (BAI1 associated protein 3)
- BCL6 (BCL6 transcription repressor)
- BTF3P11 (basic transcription factor 3 pseudogene 11)
- C2CD2 (C2 calcium dependent domain containing 2)
- CALCRL (calcitonin receptor like receptor)
- CALM3 (calmodulin 3)
- CCDC81 (coiled-coil domain containing 81)
- CCNL2 (cyclin L2)
- CEMIP2 (cell migration inducing hyaluronidase 2)
- CHIC2 (cysteine rich hydrophobic domain 2)
- CHL1 (cell adhesion molecule L1 like)
- CHRNG (cholinergic receptor nicotinic gamma subunit)
- CHST3 (carbohydrate sulfotransferase 3)
- CIB2 (calcium and integrin binding family member 2)
- CNIH1 (cornichon family member 1)
- COPS8 (COP9 signalosome subunit 8)
- CRYZ (crystallin zeta)
- DYRK2 (dual specificity tyrosine phosphorylation regulated kinase 2)
- EPRS1 (glutamyl-prolyl-tRNA synthetase 1)
- FAM120A (family with sequence similarity 120 member A)
- GFI1B (growth factor independent 1B transcriptional repressor)
- HMBS (hydroxymethylbilane synthase)
- HNRNPD (heterogeneous nuclear ribonucleoprotein D)
- HNRNPH2 (heterogeneous nuclear ribonucleoprotein H2)
- HRH3 (histamine receptor H3)
- IFNA14 (interferon alpha 14)
- IMPDH1 (inosine monophosphate dehydrogenase 1)
- INO80B (INO80 complex subunit B)
- KDSR (3-ketodihydrosphingosine reductase)
- KIT (KIT proto-oncogene, receptor tyrosine kinase)
- LHFPL6 (LHFPL tetraspan subfamily member 6)
- LILRB2 (leukocyte immunoglobulin like receptor B2)
- NEU2 (neuraminidase 2)
- NFIB (nuclear factor I B)
- NPAS1 (neuronal PAS domain protein 1)
- NPAS2 (neuronal PAS domain protein 2)
- NR2C2 (nuclear receptor subfamily 2 group C member 2)
- NR2E1 (nuclear receptor subfamily 2 group E member 1)
- RASA1 (RAS p21 protein activator 1)
- RIPOR1 (RHO family interacting cell polarization regulator 1)
- TRPM3 (transient receptor potential cation channel subfamily M member 3)
- UBAP2L (ubiquitin associated protein 2 like)
- XBP1 (X-box binding protein 1)
- ZNF787 (zinc finger protein 787)
- ZNF79 (zinc finger protein 79)
- ZNHIT3 (zinc finger HIT-type containing 3)
- ZNHIT6 (zinc finger HIT-type containing 6)

Gene list: CPC016 SKB 24H-chloroxine-10.0
